CPC006 THP1 6H-ym-155-0.31
Homo sapiens, Enrichr library LINCS L1000 Chem Pert

Set type: genes differentially expressed after treatment with a drug or compound
Resource: https://clue.io/

Up-regulated or higher (102):
- AAK1 (AP2 associated kinase 1)
- AASS (aminoadipate-semialdehyde synthase)
- ABCC5 (ATP binding cassette subfamily C member 5)
- ABR (ABR activator of RhoGEF and GTPase)
- ACSL5 (acyl-CoA synthetase long chain family member 5)
- AGO2 (argonaute RISC catalytic component 2)
- ALDH7A1 (aldehyde dehydrogenase 7 family member A1)
- ALX3 (ALX homeobox 3)
- ANKRA2 (ankyrin repeat family A member 2)
- APOE (apolipoprotein E)
- AQP1 (aquaporin 1 (Colton blood group))
- AQP7 (aquaporin 7)
- ARHGAP32 (Rho GTPase activating protein 32)
- ARHGAP33 (Rho GTPase activating protein 33)
- ARHGAP35 (Rho GTPase activating protein 35)
- ATF1 (activating transcription factor 1)
- ATP2B1 (ATPase plasma membrane Ca2+ transporting 1)
- ATXN10 (ataxin 10)
- BCKDK (branched chain keto acid dehydrogenase kinase)
- BCL10 (BCL10 immune signaling adaptor)
- C1QA (complement C1q A chain)
- C2orf68 (chromosome 2 open reading frame 68)
- C5 (complement C5)
- C6orf47 (chromosome 6 open reading frame 47)
- CA4 (carbonic anhydrase 4)
- CACNG4 (calcium voltage-gated channel auxiliary subunit gamma 4)
- CACNG5 (calcium voltage-gated channel auxiliary subunit gamma 5)
- CCND2 (cyclin D2)
- CDC42EP4 (CDC42 effector protein 4)
- CDH3 (cadherin 3)
- CDHR1 (cadherin related family member 1)
- CLCN7 (Cl-/H+ antiporter 7)
- CLDN7 (claudin 7)
- CLEC7A (C-type lectin domain containing 7A)
- CNMD (chondromodulin)
- COL4A3 (collagen type IV alpha 3 chain)
- COQ8A (coenzyme Q8A)
- CR2 (complement C3d receptor 2)
- CYB561 (cytochrome b561)
- DHRS2 (dehydrogenase/reductase 2)
- DLEC1 (DLEC1 cilia and flagella associated protein)
- DNAI2 (dynein axonemal intermediate chain 2)
- DNTTIP2 (deoxynucleotidyltransferase terminal interacting protein 2)
- DYNC2LI1 (dynein cytoplasmic 2 light intermediate chain 1)
- EDA (ectodysplasin A)
- EIF4B (eukaryotic translation initiation factor 4B)
- EIF5A (eukaryotic translation initiation factor 5A)
- FAM131B (family with sequence similarity 131 member B)
- FASTKD5 (FASTK mitochondrial RNA regulator 5)
- FAT1 (FAT atypical cadherin 1)
- FBXL12 (F-box and leucine rich repeat protein 12)
- FBXO9 (F-box protein 9)
- FBXW10B (F-box and WD repeat domain containing 10B)
- FCGR2C (Fc gamma receptor IIc (gene/pseudogene))
- FOXG1 (forkhead box G1)
- G6PC2 (glucose-6-phosphatase catalytic subunit 2)
- GABRB3 (gamma-aminobutyric acid type A receptor subunit beta3)
- GOLGA2 (golgin A2)
- GUF1 (GTP binding elongation factor GUF1)
- GYS1 (glycogen synthase 1)
- HBB (hemoglobin subunit beta)
- HDAC6 (histone deacetylase 6)
- HIGD1B (HIG1 hypoxia inducible domain family member 1B)
- HNF4G (hepatocyte nuclear factor 4 gamma)
- HNRNPH3 (heterogeneous nuclear ribonucleoprotein H3)
- INPP5B (inositol polyphosphate-5-phosphatase B)
- IRS4 (insulin receptor substrate 4)
- ITPR1 (inositol 1,4,5-trisphosphate receptor type 1)
- KANSL1L (KAT8 regulatory NSL complex subunit 1 like)
- KAT6A (lysine acetyltransferase 6A)
- KBTBD2 (kelch repeat and BTB domain containing 2)
- KCNK1 (potassium two pore domain channel subfamily K member 1)
- KCNN1 (potassium calcium-activated channel subfamily N member 1)
- LHCGR (luteinizing hormone/choriogonadotropin receptor)
- MAGI1 (membrane associated guanylate kinase, WW and PDZ domain containing 1)
- MAPRE3 (microtubule associated protein RP/EB family member 3)
- NOSIP (nitric oxide synthase interacting protein)
- NR4A3 (nuclear receptor subfamily 4 group A member 3)
- NTRK2 (neurotrophic receptor tyrosine kinase 2)
- OXA1L (OXA1L mitochondrial inner membrane insertase)
- PLCE1 (phospholipase C epsilon 1)
- PPFIBP2 (PPFIB scaffold protein 2)
- PPIA (peptidylprolyl isomerase A)
- PRAF2 (PRA1 domain family member 2)
- PSMB8 (proteasome 20S subunit beta 8)
- RAB11FIP2 (RAB11 family interacting protein 2)
- RAP1GAP (RAP1 GTPase activating protein)
- REEP4 (receptor accessory protein 4)
- REEP5 (receptor accessory protein 5)
- SORBS3 (sorbin and SH3 domain containing 3)
- TAF4 (TATA-box binding protein associated factor 4)
- TALDO1 (transaldolase 1)
- TANC2 (tetratricopeptide repeat, ankyrin repeat and coiled-coil containing 2)
- TCAF1 (TRPM8 channel associated factor 1)
- TERF2IP (TERF2 interacting protein)
- TLCD3A (TLC domain containing 3A)
- TSKU (tsukushi, small leucine rich proteoglycan)
- VAPB (VAMP associated protein B and C)
- XRCC4 (X-ray repair cross complementing 4)
- ZNF148 (zinc finger protein 148)
- ZNF821 (zinc finger protein 821)
- ZNF83 (zinc finger protein 83)

Down-regulated or lower (50):
ABHD2, ACAT1, ADCK2, ADI1, ADO, ALDOA, ANXA11, APRT, ASS1, ATP5MG, ATP5PD, ATP6V0E1, ATXN7L1, BCAP29, BCAT2, BIN1, C6orf62, CAT, CD7, CDC14B, CDH2, CEBPD, CLEC1B, DDX19A, DNAJB6,
DNAJC4, DRAM1, FBXO38, FHL1, FZD9, GBE1, H2AC11, HSPA13, IMPG1, KCNK7, KIR3DL1, KXD1, LAX1, OXCT1, PPP2R3C, PSMB10, PTPRA, RAB27A, RFC2, RSU1, SKP1, SNX11, SPRED2, TIMM22, TRIB1
